Organism: Homo sapiens
Source: Harmonizome dataset Tahoe Therapeutics Tahoe 100M Perturbation Atlas
Set type: drug perturbation
Association: gene-drug perturbation associations by differential expression of gene following drug perturbation
Measurement: gene expression by RNA-seq

Increased expression (100):
AREG, ATP1B1, LMO7, VCL, SLC2A1, NDRG1, MYO1E, KLF5, CYP3A5, ITGA2, EXT1, EGR1, PDLIM5, MBNL1, LAMA4, USP53, INTS6, SAMD4A, CD55, GLS2, POF1B, CEACAM5, CATSPERB, MARCHF3, EFNB2,
PSD3, SLCO1B3-SLCO1B7, PPP3CA, CLDN4, MACF1, TNFRSF21, LURAP1L, PALLD, PTPRB, MUC13, NABP1, ABTB2, GPRC5A, TMC5, FRY, NAB1, GDA, ZSWIM6, MPRIP, PRG2, TBC1D8, CAPRIN2, MYH14, IFRD1, TRIB1,
ATP10B, SGMS2, TUFT1, XDH, DUSP16, RAPGEF2, ENO2, CRIM1, EFNA5, TMEM45B, FBXW10B, PPARD, B4GALNT3, SMAD3, BBS9, THRB, RCOR1, NCEH1, MRPS6, KLHL29, LYST, NR4A1, EMP1, SLC5A3, IL18,
ARHGEF12, STPG4, NLRC5, DUSP5, EGFR, CFAP161, SLC22A3, LIPH, SLC1A1, PRR5L, STXBP5, EPHA4, MUC6, PITRM1, RASEF, HIVEP2, GAREM1, HERC4, AEBP2, GLRX, MSN, TINAGL1, AGPAT4, WLS, EDN1

Decreased expression (100):
- PTMA (prothymosin alpha)
- TMSB10 (thymosin beta 10)
- HSPA5 (heat shock protein family A (Hsp70) member 5)
- GAPDH (glyceraldehyde-3-phosphate dehydrogenase)
- HSP90B1 (heat shock protein 90 beta family member 1)
- RPS6 (ribosomal protein S6)
- NPSR1 (neuropeptide S receptor 1)
- HSPD1 (heat shock protein family D (Hsp60) member 1)
- GPHN (gephyrin)
- ANXA2 (annexin A2)
- SLC12A2 (solute carrier family 12 member 2)
- HSP90AB1 (heat shock protein 90 alpha family class B member 1)
- HSP90AA1 (heat shock protein 90 alpha family class A member 1)
- PABPC1 (poly(A) binding protein cytoplasmic 1)
- RPLP1 (ribosomal protein lateral stalk subunit P1)
- EPCAM (epithelial cell adhesion molecule)
- P4HA1 (prolyl 4-hydroxylase subunit alpha 1)
- AHNAK (AHNAK nucleoprotein)
- S100A6 (S100 calcium binding protein A6)
- EZR (ezrin)
- RPL34 (ribosomal protein L34)
- DSPP (dentin sialophosphoprotein)
- RPS19 (ribosomal protein S19)
- RPL12 (ribosomal protein L12)
- CANX (calnexin)
- AGAP1 (ArfGAP with GTPase domain, ankyrin repeat and PH domain 1)
- KIF5B (kinesin family member 5B)
- TPT1 (tumor protein, translationally-controlled 1)
- YWHAZ (tyrosine 3-monooxygenase/tryptophan 5-monooxygenase activation protein zeta)
- RPL35A (ribosomal protein L35a)
- TNFRSF10B (TNF receptor superfamily member 10b)
- HNRNPU (heterogeneous nuclear ribonucleoprotein U)
- GOLGA4 (golgin A4)
- PGK1 (phosphoglycerate kinase 1)
- ZNF292 (zinc finger protein 292)
- CD46 (CD46 molecule)
- ENO1 (enolase 1)
- HNRNPA2B1 (heterogeneous nuclear ribonucleoprotein A2/B1)
- MDM2 (MDM2 proto-oncogene)
- SLC7A11 (solute carrier family 7 member 11)
- ANKRD11 (ankyrin repeat domain 11)
- MED13L (mediator complex subunit 13L)
- RPL23 (ribosomal protein L23)
- KRT8 (keratin 8)
- FTH1 (ferritin heavy chain 1)
- ITGA6 (integrin subunit alpha 6)
- ITPR2 (inositol 1,4,5-trisphosphate receptor type 2)
- KRT18 (keratin 18)
- NALF1 (NALCN channel auxiliary factor 1)
- RNF43 (ring finger protein 43)
- RPLP0 (ribosomal protein lateral stalk subunit P0)
- ALCAM (activated leukocyte cell adhesion molecule)
- FAM13A (family with sequence similarity 13 member A)
- ACTN4 (actinin alpha 4)
- RPL17-C18orf32 (RPL17-C18orf32 readthrough)
- SCD (stearoyl-CoA desaturase)
- PKM (pyruvate kinase M1/2)
- ONECUT3 (one cut homeobox 3)
- PIGR (polymeric immunoglobulin receptor)
- RPL8 (ribosomal protein L8)
- HSD17B12 (hydroxysteroid 17-beta dehydrogenase 12)
- ERO1A (endoplasmic reticulum oxidoreductase 1 alpha)
- RPL36 (ribosomal protein L36)
- RPS21 (ribosomal protein S21)
- FNBP1L (formin binding protein 1 like)
- CALR (calreticulin)
- RPLP2 (ribosomal protein lateral stalk subunit P2)
- ARHGAP5 (Rho GTPase activating protein 5)
- LDHA (lactate dehydrogenase A)
- MATR3 (matrin 3)
- RPL19 (ribosomal protein L19)
- EIF1 (eukaryotic translation initiation factor 1)
- PDIA3 (protein disulfide isomerase family A member 3)
- TFRC (transferrin receptor)
- NCOR1 (nuclear receptor corepressor 1)
- KDM3A (lysine demethylase 3A)
- GARS1 (glycyl-tRNA synthetase 1)
- LRBA (LPS responsive beige-like anchor protein)
- RBM25 (RNA binding motif protein 25)
- YBX1 (Y-box binding protein 1)
- LOC112694756 (uncharaterized LOC112694756)
- TBC1D5 (TBC1 domain family member 5)
- SCAF11 (SR-related CTD associated factor 11)
- KTN1 (kinectin 1)
- PTBP3 (polypyrimidine tract binding protein 3)
- RBM39 (RNA binding motif protein 39)
- RPL5 (ribosomal protein L5)
- NFIA (nuclear factor I A)
- RAB1A (RAB1A, member RAS oncogene family)
- APBB2 (amyloid beta precursor protein binding family B member 2)
- GNAS (GNAS complex locus)
- ZFAND3 (zinc finger AN1-type containing 3)
- RPL18 (ribosomal protein L18)
- RPS24 (ribosomal protein S24)
- EEF2 (eukaryotic translation elongation factor 2)
- PTGES3 (prostaglandin E synthase 3)
- NPM1 (nucleophosmin 1)
- GRIN2B (glutamate ionotropic receptor NMDA type subunit 2B)
- RPS8 (ribosomal protein S8)
- RAD21 (RAD21 cohesin complex component)

Gene list: Tucidinostat_LS 180
Tucidinostat perturbation in LS 180 cell line (Tahoe Therapeutics)
